Organism: Mus musculus
Source: Enrichr library RummaGEO DrugPerturbations 2025
Set type: genes differentially expressed after treatment with a drug or compound
Resource: https://rummageo.com/

Up-regulated or higher (1590):
Pax8, Mrtfa, Phlda2, Alx1, Slc16a14, Sema4b, Arhgap10, Ltbp1, Irx2, Sun1, Wwc1, Adam15, Atp6v0e2, Baz2b, Slc35f2, Dusp15, Mansc4, Cd36, Fmo2, Ninl, Hdac7, Tchh, Slc9a4, Efcab5, Sgsm2,
Rnf212b, Bcam, Myo5b, Avpr2, Eid2, Lgals3, Tmem35a, Spint1, Susd2, Smo, Aqp3, Stx3, Ro60, REN, Slc17a3, Gsn, Osbpl8, Kidins220, Lad1, Hk1, Gramd1b, Lamc2, Adora2b, Cd200, Trp53bp1,
Slc1a1, Pbx1, Tmbim4, Wwc2, A4gnt, Arfgef3, Fzd6, Tmem169, Mtor, Capn13, Epb41l1, Dnase1, Zmat3, Arhgef2, Sms, Epcam, Jag1, Rasl12, Slc25a36, Dkk2, Tmprss2, Far1, Pgr, Slc44a2, Slc35f3,
Lynx1, Slc19a3, Galnt3, Fam81a, Fmnl1, Zfp503, Thsd7a, Hoxc6, Enpp6, Smim5, Klhl14, Stx16, Rflnb, Pfkp, Ppp2r3a, Sim1, Steap2, Igf2bp1, Dync2li1, Angpt2, Tlcd5, Mlec, Notch4, Esrrg, Nherf4,
Fgfbp1, Sgms1, Lmo7, Arhgef38, Kazn, Sdk1, Wdfy1, Acot9, Fjx1, Cldn10, Prr5, Pkp3, Fxyd2, Cpeb3, Glis2, Ankrd29, Gipc2, B4galt6, Pear1, Agrn, Agtrap, Pigg, Lratd2, Slc52a3, Cpeb1,
APOBEC3H, Trim63, Prnp, Sntb2, Uaca, Klhdc9, Kcnip2, Clic5, Pax2, Scnn1b, Fnbp1l, Cdc42bpg, Tmem52, Nfat5, Aco2, Cndp2, Spp1, Stard8, Erich4, Ldhb, Dnal1, Large2, Slc3a1, Dctn1, Rimkla,
Snx29, Tdrd5, Atp6v1c2, Slc14a1, Git1, Zc2hc1a, Ndrg1, Picalm, Cep104, App, Slc4a1, Cyba, Ptger1, Slc12a1, Cubn, Ppp1r9b, Apbb2, Rhbdl2, Ca9, Eml5, Hoxa7, St3gal6, Mapre2, Hepacam2, Ogt,
Spata6, Mtmr11, Gng12, Tmc4, Slc5a9, Aqp1, Tmem61, Gatm, Mtcl1, Plekhb2, Rrm2b, Gdpd3, Tln2, Hoxd3, Arhgap32, Hoxc4, Trpm6, Add3, Cmip, Flvcr2, Vcan, Zfp462, Chst7, Ggct, Sult2b1,
Slc5a12, Csrp1, Papss1, Mycbpap, P2rx5, Dip2a, Cotl1, Cep250, Adamts1, Capn5, Armc12, Tbc1d19, Plcg2, Calml3, Asb11, Cnnm2, Podxl, Kcne1, Sufu, Lypd2, Vnn1, Irx5, Pcdh17, Crat, Cpt1b,
Rhov, Sall2, Tex9, Pkd2, Slc27a1, Slc7a13, Afap1l2, Chd9, Tmem26, Slc29a3, Macf1, DEFB116, Chpf, Pdzk1ip1, Ucp2, Myh9, Etv1, Gss, Piezo1, Kcnj1, Mycbp2, Shroom3, Wscd2, Tanc2, Hs6st2,
Bicdl1, Dab2, Tom1l2, Cdkl1, Ch25h, Kank3, Mapt, Slc22a14, Ift57, Cgnl1, Bmp7, Cyb561, Tmc6, Pgap3, Slc6a4, Rergl, Treh, Erlin2, Prr15l, Mmp13, Itgb8, Smim1, Fam151a, Anks1, Nbea,
Slitrk6, Zfp697, Dennd3, Gabre, Scx, Ivns1abp, Fam163a, Foxc1, Spon1, Ccdc88c, Crim1, Epb41l3, Nphs2, Usp37, Svopl, Foxred2, Ccser1, Rap1gap2, Foxi1, Tshr, Scel, Col4a3, Cldn19, Kcnk1, Ca4,
Slc12a2, Itga3, Pde1a, Ackr3, Slc34a1, Tmem150c, Phldb1, Kmt2e, Endod1, Atp11a, Myo1c, Iqgap1, Fanca, Ubn2, Cda, Abcg2, Rbm47, Ccdc141, Gk5, Atp6v1b1, Phc3, Ndel1, Rhoq, Gjb6, Mgat4a,
Pgap4, Ptpn14, Calm3, Radx, Synpo, Cdh16, Rin2, Tmigd1, Tmem117, Slc25a19, Sypl2, Renbp, Med28, Ehf, Slc13a4, Mid2, Abca13, Glod5, Bsnd, Casr, Glb1l2, Spaca6, Bend5, Gcnt1, Ptpn13,
Ush1c, Tincr, Paqr5, Slc35e3, Bbs1, Rere, Nedd9, Srcin1, Mast2, Lnpep, Slc22a6, Mpv17l, Vamp2, Arhgap27, Auts2, Snx27, Glb1, Tspan15, Kitl, Fbxo7, Sptan1, Scn4b, Rapsn, Tnk1, Agbl3,
Pmm1, Asxl3, Fads3, Trappc9, Slco3a1, Elf5, Sccpdh, Slc5a3, Vbp1, Esm1, Esrp1, Akr1a1, Rgcc, Tfcp2l1, Cldn7, 4833439L19Rik, Fgf9, Espn, Castor2, Tmem174, S100a11, Lrrn1, Fundc2, Pgap6, Mertk,
Guca2b, Tet2, Irx1, Slc12a3, Fgf18, Tmed6, Nnt, Myo9a, Mapk8ip1, Prmt2, Trib2, D630045J12Rik, Dusp9, Lats2, Pfas, Lrrc3b, Psat1, Clstn1, Col27a1, Arhgef17, Fbxo10, Plcb4, Syt17, Nox4, Ralgapa1,
Tspan3, Lurap1, Sestd1, Usp54, Palm3, Trpc1, Rab27a, Evpl, Ankrd12, Cldn8, Slc8a1, Pkia, Emx1, Hoxd11, Gabbr1, Fut8, Igfbp7, Ckb, Sfrp2, Adra2b, Cldn16, Erich6b, Lrrc52, Ptk7, Igsf11,
Bbx, Slc9a8, Slc4a4, Gprasp1, Nampt, Zfp711, Atp6v1b2, S100a6, Dstyk, Syne4, Plau, Limch1, Arhgef16, Gata2, Armh4, Slc23a3, Ano9, Herc3, Cuedc1, Lancl3, Gys1, Dach1, Pepd, Inha, Upk2,
Id4, Asb15, Eaf2, Gab2, Ddx17, Igfbp3, Pou3f3, Rnf24, Arhgap18, Ankrd10, Fut9, Lrpap1, Sigirr, Capg, Tmem38a, Kcnc2, Fam171a1, Myom2, Greb1l, Mturn, Slc52a2, Itga6, Adam22, Zbed3, Tmem52b,
Myh10, Lama5, Sema4d, Dnajc12, Hykk, Krt7, Abcc1, Fbxl2, Sox6, Enox1, Sostdc1, Aebp1, Prrc2c, Prdm5, Mcur1, Nck2, Acox3, Miox, Adgrl1, Ipcef1, Atp1b1, Tmem207, Slc25a34, Fry, Rbm5,
Zfp329, Pnpla6, Lmo1, Slc16a9, Smg1, Gpx3, Cwh43, Upk1a, Epdr1, Zfp185, Hhatl, Thbs1, Selenom, Rab3ip, Slc39a5, Itgb6, Eef1akmt3, Hnrnph1, Synj1, Def8, Cdr2, Mrps6, Mcoln2, Wwtr1, Apcdd1,
Smpdl3a, A4galt, Mvb12b, Mgat3, Vdac1, Dlg5, Plp2, Odad1, Pde7a, Stk32b, Slc22a5, Mab21l3, Ranbp3l, Sh3tc1, Spink8, Mfap3l, Adap1, Ptpn18, Trio, Tyw3, Oga, Rb1, Hnf4g, Lama1, Peds1,
Osbpl5, Scpep1, Foxj3, Wfdc2, Pyroxd2, Galnt11, Exoc3l4, Esrrb, Smtnl2, Prrg4, Slc43a2, Flt1, Scoc, Nxph3, Dtx3, Susd3, Usp20, Sfxn3, Mcf2l, Ephb3, Tacc2, Egf, Vwa2, Cltrn, Nus1,
Tmem64, Atp5if1, Shd, Tmem50b, Trabd2b, Vil1, Sugct, Lmtk2, Kcnf1, Kcnt1, Cfap36, Igf1r, Arrb1, Clcn5, Enpp2, Nupr1, Umod, Marveld3, Il17re, Gnai1, Ca5b, Slc6a8, Kctd1, Amn, Calml4,
Adamts16, Pawr, Ahi1, Srpk1, Gga2, Slc35b4, Jam3, Hsd11b2, Tox3, Mep1b, Lrrk2, Tfap2a, Slc9a2, Glg1, Vps37d, Ttc14, Nrxn2, Tmem72, Vill, Rab6b, B3gnt7, Tpk1, Tesc, Slx4, Cav1,
Klhdc8a, Pvalb, Cckar, Ptpdc1, Myo5c, Aldoa, Fam107a, Arl6ip1, Tspan5, Dgkd, Plekha6, Mep1a, Zpld1, Srek1, Src, Sec14l1, Zfp740, Kcnj16, Sgpp2, Srrm2, Wasf3, Gpr137b, Gal3st1, Hoxd4, Map4k4,
Ifnlr1, Pik3ip1, Ccnt2, Gp2, Fnbp1, Ccdc170, Vezf1, Dgkg, Cav2, Gas6, Mtr, Vsig10, Tspan1, Maf, Slc22a2, Cyp2s1, Ppic, Marchf9, Arhgap24, Slc13a3, Ppip5k1, Sipa1l1, Ddx5, Kif5b, Slc30a2,
Atp4a, Rab11fip4, Lrrc8b, Pdzk1, Arl2bp, Fbxo40, Emx2, Scnn1g, Slc10a2, Cbx6, Shc3, Pak1, Artn, Ano6, Pip4k2c, Tmem164, Usp11, Ints2, Prom2, Sfpq, Neurl1a, Cep126, Mboat2, Hoxd10, Per2,
Hoxb4, Dmxl1, Flvcr1, Lhx1, Tldc2, Atp10b, Depdc1b, Slc25a4, Slc25a35, Pde1c, Traf7, Hps3, Cul9, Fxyd4, Slc26a7, Frem2, Gltp, Bmp4, Pdzrn3, Slc51a, Gata3, Aktip, Ralgapb, Osr2, Rnf38,
Mindy2, Ntn4, Ywhaz, Slc67a1, Mapk13, Ubxn2b, Ncs1, Dzip1, Zbtb38, Wnk4, Igfbp5, Prkx, Cgref1, Bbs2, Rp1, Fhod3, Pi4ka, Arhgef7, Tia1, Ramp3, Scin, Hspa12a, Atp6v0a4, Gmfb, Acvr1b,
Sema3c, Dpep1, Syne2, Map3k15, Gpc1, Inpp5j, Lrrc19, Trak2, Nudt19, Hoxc9, B4galnt3, Cd164l2, Aifm3, Cers6, Col4a6, Scamp2, Tns3, Adgrg1, Krt5, Necap2, Miga1, Nphp4, Lmx1b, Bcl2, Ggt1,
Map3k9, Sorl1, Slc45a4, Il15, Tmtc1, Pmaip1, Slc17a1, Mgp, Gnpda1, Ppm1h, Eif4g3, Dst, Serpinh1, Nktr, Tmem229a, Trim35, Pls1, Pappa, Odc1, Aqp4, Slc4a3, Misp, Dglucy, Vldlr, Pan3,
Napsa, Slc25a30, Rragd, Tbx10, Sema3g, Rap1gap, Plekha7, Bicd1, Kifap3, Cldn15, Ezr, Prkcz, Ptdss2, Sphk1, Ampd3, Cers5, Nkain1, Sgcb, Fbxo44, B3galt5, Alpl, Csgalnact1, Hsd17b14, Pth1r, Tbc1d22b,
Fzd1, Crym, Galnt14, Mdk, ZNF7, Nhsl2, LOC728743, Lrrc1, Tbc1d1, Gpc4, Rogdi, Pnisr, Fzr1, Mpp7, Ccdc6, Col16a1, Ccnd1, Lctl, Bmp6, Fabp3, Fstl1, Fbf1, Slc6a19, Vav3, Fat2,
Aqp7, Trpv4, Hoxb7, Kif12, Lrrc8d, Pals1, Tinag, Cyp27b1, Agap1, Slc6a15, Gpr160, Cryl1, Macroh2a2, ZNF648, Cdca7l, Pla2g3, Bspry, Cdhr2, Lrrc66, Afap1l1, Chst11, Six4, Tfec, Hoxb2, Scg5,
Muc1, Stau2, Rhcg, Chst9, Cndp1, Slc23a2, Rps6ka6, Prkcd, Pclo, Cpm, Ca12, Syt14, Clip4, Epn3, Nipal3, Slc22a8, E2f5, Map2, Ca2, Erbb2, Cryz, Insrr, Ids, Tcn2, Prcp,
Slc2a12, Gas2, Myo19, Chst8, Zfp618, Cpne4, Ttc28, Hoxa6, Ahnak, Guca2a, Evc2, Myo15b, Ctbp2, Nqo1, Atp6v1a, Galns, Dync2h1, Pak6, Ppp1r1a, Oxct1, Pkhd1, Zmiz1, Clic1, Notch3, Npnt,
Slc9a3, Hus1, ZNF397, Slc1a5, Nceh1, Golm2, Ctnnal1, Zfp827, Kctd12, Prdx5, Slc35a4, Klc2, St14, Prpf39, Slc60a1, Mllt6, Snn, Ankrd16, Tprn, Ltbp3, Ubiad1, Kcnj13, Evc, Slc19a1, Mogat1,
Tmem213, Cfap300, Gria3, Aggf1, Lrrcc1, Nhs, Adgrg4, Bicc1, Hexb, Tmem178, Hoxd9, Pfn2, Fmo1, Unc119b, Zdhhc1, Gnaq, Rapgef3, Lamtor5, Kcnq1, Snx31, Slc13a2, Apela, Abcc4, Chd3, Phactr2,
Sv2a, Slc7a1, Slc51b, Nxph4, Acss1, Nopchap1, Gja3, Ankrd13c, Ankrd65, Zmynd10, Apobec2, Ncoa3, Cnnm1, Trim16, Tcaf1, Lrrc31, Pkm, Lztr1, Egfl6, St6galnac2, Ppp1r16b, Ncoa7, Ptprs, Patz1, Pde4d,
Kcng1, Gmpr, Slc7a6, St8sia6, Lamc1, Ttyh3, Ier5l, Ntn1, Matn4, Celsr2, Tns1, Pygb, Cdc42se1, Crocc, Ahcyl2, Ace2, Gng4, Gdf11, Plod2, Ddr1, Osbpl3, Rhbdf1, Snx8, Hoxc8, Ccser2,
Ankib1, Ttc12, Ptpro, Nphp1, Golga4, Mdga2, Slc5a11, Ccdc136, Clrn3, Emp1, Atxn7l2, Itpr1, Hmgb2, Bmpr1b, Pdzd2, Parp8, Pde4c, Acyp2, Lama3, Eps8, Hoxb6, Slc22a13, Chd6, Tctn1, Gpm6a,
Bckdk, Mcm6, Cldn4, Whrn, Ano3, Slc28a1, Cbl, Rgs11, Cplx2, Map3k7cl, Plgrkt, Trps1, Sod3, Aak1, Mymx, Dnajc13, Atxn7, Emcn, Rbm11, Wdr35, Adcy6, Hao2, Slc44a4, Prss8, Mprip,
Atp6v1g3, Palm, Map7, Sap30, Pik3r3, Fgfr1, Gper1, Plet1, Mcoln3, Sfrp1, Tnfrsf21, Xylt1, Fbln5, Dusp26, Cds1, Smim10l2a, Spink1, Tmem182, Prdm16, Plekhd1, Col4a5, Col4a2, Tspan8, Ankrd24, Cd24a,
Nbeal2, Inava, Ccn2, Htra1, Dnah12, Slc14a2, Ildr1, Xpnpep2, Gcnt3, Glb1l, Pkp4, Cys1, Olfm4, Gnb5, Ppp1r1b, Metrnl, Agps, Acy3, Zswim6, Hoxc10, C1qtnf12, Snx17, Sim2, Nudt4, Yeats2,
Adm2, Sema5a, Fuca2, Niban1, Braf, Pde6a, Osbpl6, Rcan3, Sec14l3, Adamts9, Plekha1, Slc12a6, Dao, Sall3, Grina, Lpar3, Dmtn, Trpm4, Stk32a, Septin11, Slc16a4, Malrd1, Slc7a7, Sypl1, Cplane1,
Slc25a51, Hps5, Ldb3, Nisch, Kmt2a, G6pdx, Scamp5, Pip5k1b, Mtmr12, Svep1, Phf20, C1qtnf3, Samd9l, Stox2, Phldb2, G6pc3, Wdr31, Fancd2os, Slc30a9, Ift81, Tmem87a, Ptger3, Bdh2, Sptssb, Cux1,
Tfap2b, Foxc2, Slc9d1, Wnt7b, Bcl7a, Ripor1, Sh3rf1, Stxbp4, Wdfy3, Aoah, Nxpe3, Fam20b, Magi2, Slc5a1, Tspan13, Fcho2, Cyp19a1, Tchhl1, Patj, L1cam, Slc6a20b, Abl2, Slc7a8, Slc22a4, Slc13a1,
St8sia1, Ace, Uhmk1, Adra2a, Megf8, Cytip, Cbx7, Mme, Tmem237, Slc5a8, Slc18a1, Fa2h, Upk3a, Zbtb47, Slc16a13, Krt15, Tnfsf15, Ift122, Rhpn1, Gcm2, Snx6, Wdr13, Mok, Cfap65, Hmx2,
Ak1, Itgav, Leng8, Slco4c1, Aif1l, Col4a1, Osbpl10, Klhl3, Vps8, Fstl3, Plekha2, Reep5, Pcbp3, Kansl1l, Wdr47, Slit2, Cttnbp2, Manba, Galc, Jarid2, Hoxa5, Vdr, Phgdh, Arfip2, Lypd6b,
Plat, Dock9, Fzd4, Itga1, Mat2a, Glis1, Mroh1, Shroom4, Micall1, Ybx2, Trim7, TP53BP2, Oxgr1, Prps2, Foxd1, Myrip, Anxa11, Mapk4, Fcamr, S100g, Itpkb, Spats2l, Cd34, Mecom, Ovol1,
Cftr, Cryaa, Rab11fip5, Smcp, Krt80, Tln1, Pard6b, Ppargc1a, Rrad, Pitx2, Smim24, Eeig1, Ehd4, Trpv5, Tbx2, Slc15a2, Myof, Edn3, Aplnr, Kremen2, Rab39b, Nccrp1, Dusp18, Slc25a12, CKMT1B,
Plcl1, Ddit4l, Sytl2, Hoxa1, Myo7b, Trim47, Card10, Ints6l, Ppil6, Mlxip, Hoxd8, Slc34a3, Sox4, Sall1, Rgl1, Clcn3, Setd7, Fermt1, Ttll10, Pcolce, Myo6, Pou6f1, Idh2, B3galt2, Zfyve16,
Cep170b, Tmem45b, Taf9b, Dbn1, Slc5a2, Tmem171, Slc22a17, Cspg4, Eeig2, Neurl4, Grb10, Tead1, Tril, Rbbp8, Pbxip1, Sh3tc2, Ift56, Ier3, Myo5a, Ctdspl, Uap1l1, Ago2, Chpt1, Bex3, Sh3bp4,
Zdhhc23, Degs2, Nhlrc4, Cyp4b1, Stxbp5l, Bcl11b, Tnfsf10, Abr, Lrp2, Enah, Tpd52, Rab34, Cx3cl1, Atp1a1, Zfp239, Kl, Ssx2ip, Ccng1, Clip2, Mpp1, Kif20b, Slc7a9, Muc20, Cyfip2, Col4a4, Trpm7,
Tulp3, Tmem116, Myh11, Plscr2, Pdss1, Lrba, Hoxc5, Ugt8a, Cystm1, Tagln2, Phyhipl, Dleu7, Slc2a4, Mrc2, Fam117b, Uncx, Spire1, Ephb2, Soat1, Casz1, Sik1, Zfp641, Higd1c, Nt5c2, Myo3b,
Gls, Tmed8, Tmem65, Abi2, Sema3b, Asb9, Tnn, Hspb7, Mark2, Mogat2, Rab11fip3, Idh3a, Aqp6, Fmnl3, Lpl, Snx1, Ebf1, Fam217a, Elovl7, Macrod2, Aspa, Pakap, Lzts3, Folh1, Calb1,
Khsrp, Tmem139, Pdk3, Mast4, Sh2d4b, Lgmn, Akap12, Hoxa11, Pdha1, Klrg2, Smtn, Folr1, Fhl1, Prr35, Cdc14a, Arhgef28, Maf1, Ogdh, Hoxa10, Ap1m2, Map4k2, Gck, Rabl6, Cdk16, Ttn, Cryab,
Cachd1, Erich2, Plekhh1, Oaz2, Pigq, Kmt2d, Hoxb8, Rnf208, Hspa1a, Slc4a9, P3h2, Cpd, Satb2, Arnt2, Afap1, Wls, Usp43, Tacstd2, Arl6, Dzip1l, Flna, Spsb4, Col5a2, Baiap2l2, Lamb1,
Csrp2, Arg2, Msn, Spmip3, Cd320, Sesn2, Ptges, Cdh6, Kctd17, Kbtbd11, Wdr72, Ank3, Mapk8ip3, Hdac6, Stk39, Mgat5b, Fmn1, Efnb2, Dgkh, Glis3, Pacc1, Rtl5, Abcc5, Isyna1, Myo1d,
Phc1, Rnf183, Plxdc2, Thnsl2, Kcnj10, Ptpru, Agpat1, Psca, Phactr1, Igf2r, Hoxb9, Nipsnap2, Wnk1, Tnfaip8, Msi2, Pmepa1, Nes, Aqp2, Tmem106a, Cfap52, Stx7, Cd63, Rad21, Gprc5b, Fbln7,
Ldaf1, Bcat1, Clba1, Bmp8a, Zfp704, Tbc1d4, Bnc2, Arrdc1, Prepl, Galnt18, Spire2, Pgam2, Efcab12, Specc1, Ak4, Irx3, Sptbn1, Flrt1, Tanc1, KIAA1614, Veph1, Mdm4, F2rl1, Ksr2, ZNF184,
Colgalt2, Kcnj15, Akr1b1, Timp3, C2cd5, Efhd1, Rps6ka3, Vwa1, Slc6a18, Fgd3, Slc26a4, B3gat2, Ptgfr

Down-regulated or lower (1314):
Apoa1, Gltpd2, Emc6, Sec63, Cald1, Cnpy2, Sec23a, Scrn3, Vcp, Reep6, Dnase2b, Lhx2, Pcsk6, Inf2, Calu, Tst, Plxnc1, Epb41l4b, Fam47e, Scarb1, Adipor2, Psmd1, Serpina7, Xdh, Sord, Snd1,
Mthfs, Sdr42e1, Grpel1, Agt, Hsd17b10, Depdc7, Tmem63b, Rtp3, Prlr, Psme2, Qpct, Hcn4, Fgb, Slc25a44, Fga, Nrn1, Alg5, Csk, Blvrb, Lyve1, Galm, Steap3, Lamp2, Fasn, Fas, Cideb,
Nploc4, Map7d1, Faah, Calr, Kdelr1, A1cf, Aqp9, Rnf217, Atf4, Ptgr3, Trip4, Phb2, Pik3ap1, Dhx58, Bmp1, Ttc39c, Eif3h, Nadk, Hmbs, Sorbs2, Hhex, Ppp2r5a, Zc3hav1, Cd276, Eepd1,
Lrp5, Creg1, Nr0b2, Dera, Iyd, Mpst, Nsmf, Serping1, Hdlbp, Plpp3, Psma3, Ttc23, Gpsm2, Man1a, Tmbim6, Marco, Sult1a1, Acads, Rpl13a, Sgf29, Pfkfb1, Agpat2, Mtarc2, Zfand4, Derl2,
Lman2, Rcl1, Fam114a1, Slc19a2, Itih2, Inhbc, Yipf3, Tex2, Ces4a, B2m, Ca1, Zfpm1, Usp18, Aars1, Ggact, Vamp8, Pdia6, Alas2, Mia3, Serpina9, Echdc3, Kif1c, Lactb, Rps3, Hopx,
Plin5, Bcar3, Pcbd1, Hsd17b2, Zdhhc9, Rnf19b, Ppib, Tmie, Fkbp8, Phaf1, Irf1, Myrf, Ankrd27, Coq8a, Dhrs7, Als2, Angptl6, Zcchc24, Gcsh, Lipc, Pla2g6, Scly, Cyb5r3, Tfpi2, F13b,
Slc1a2, Gls2, Acaa2, Pex5, Naa60, Tgfbi, Etfdh, Emc9, Ssr4, Aqp8, Acaca, Snap47, Rspo3, Mocs2, Tars1, Acaa1a, Ero1b, Dhdh, Vmo1, Ctsc, Atg5, Ugp2, Ninj1, Tubg1, Ttc36,
Cant1, Selenoi, Ephx2, Txndc15, Naprt, Ogfr, Lifr, Sardh, Apoc3, Inhbe, Tat, Dnajc25, Acsl1, Wbp1l, Acp1, Naa10, Dap, Hyal1, Rps3a1, Fam20a, Erp44, Rela, Wrnip1, P4hb, Apoa2,
Ang, Kyat1, Kcnab2, Gbe1, Cyp7b1, Znhit1, Clec4g, Eif4h, Arfgap2, Sil1, Prr16, Psen2, Adamts13, Naa80, Cd82, Trpc4ap, Galt, Hdgf, Itih1, Alad, Dlc1, Adh7, Hes6, Pnpo, Nr2f6,
Tlr5, Tap1, Ndrg2, Septin9, F10, Slc2a9, Ccnf, Pxmp2, Nit2, Nadk2, Rab32, Gucd1, Cluh, Adi1, Agxt2, Pi4k2a, Gc, Plg, Dctn2, Abcc3, Pgm1, Mrpl17, Slc38a7, Afm, Lrtm1,
Khk, Mims2, Gramd2b, Eci1, Ttc38, Ido2, Ern1, Hsd3b7, Pmm2, Kyat3, Mrpl38, Pmf1, Eif3d, Mospd3, Sc5d, Rnf114, Edem1, Adtrp, Mavs, Fdx1, Adck5, Gjb1, Hadha, Tle5, Il18,
Spryd4, Gjb2, Hpx, Apoa5, Hsd17b13, Xbp1, Impdh2, Itm2b, Prep, Dym, Psmc4, Golim4, Rnf103, Urad, Serpinf2, Got2, Ggcx, Rhod, Agmo, Msrb1, Il4ra, Tcirg1, Med8, Mttp, Cdc50b,
Slc22a15, Cp, Txndc5, Tmt1b, Bdh1, Sumo3, Mgll, Pgls, B4galnt1, Camk1d, Prdx4, Pygl, Mix23, Zfand2b, Fermt2, Gpx1, St6gal1, Gfer, Pex14, Ctsb, Arhgef19, Cd302, Ltbr, Adh5, Chp1,
Gcgr, Serpind1, Rnf39, Fabp5, Arl5a, Litaf, Eif4g1, Spon2, Atg13, Plcxd2, Ppp2r5d, Sidt2, Retreg2, Oaf, Lhpp, Apof, Hc, Uroc1, Ablim3, Msr1, Sppl2a, Psmb9, Asic5, Slc25a1, Cxcl9,
Bloc1s5, Mip, Trh, Tdo2, FTL, Epha1, Cables2, Rpsa, Sec14l2, Mrps12, F7, Stmp1, Tor2a, Gask1a, Dpp9, Ube2v1, Homer2, Cers2, Hp, Anp32a, Serpina12, Nabp2, Pklr, Tomm70a, Lgals8,
Fn1, CYP21A2, Rpl36al, Alb, Kank2, Habp2, Abcg5, Mpnd, Slc66a2, Ddi2, Cyp4v3, Rnase4, Ntn3, Thrsp, Edem2, C8g, Pxdc1, Ca8, Rapgef4, Rab43, Skic8, Sdc1, Ifnar2, Nr1i2, Acsf2,
Aspdh, Stom, Igfbp4, Lgals9, Arf5, Foxa2, Btd, Gorasp2, Hpgd, Igfbp2, Ctsl, Tom1l2, Ptpmt1, Hand2, Ormdl3, Gstk1, Ube2e3, Rpl18a, Cd1d1, Slc39a4, Fdps, Rnf149, Pex16, Bccip, Bckdha,
Nfix, Map2k2, Dhcr24, Acad11, Slc35d2, Dtx3l, Lcp1, Olig1, Lurap1l, Mn1, Spast, Nqo2, Fkbp11, Rps2, Rplp0, Cdk5rap3, Tk1, Fgd6, Baiap2l1, Trafd1, Tbc1d2b, Sod1, Fgg, Pgap2, Cmtm8,
Tmem219, Slc2a2, Tinagl1, Necab1, Oat, Ldlrap1, Parp9, Glo1, Apoc2, Haao, Cct5, Aldh1b1, Slc25a23, Pithd1, Crls1, Agmat, Habp4, Avpi1, Smoc1, Erg28, Slc35d1, Acbd5, Abcb6, Map2k3, Pon3,
Rp9, Acsl5, Irf9, Rarres1, Spart, Cldn14, Aldh8a1, Vsig4, Arhgef26, CES3, Fxyd1, Dipk2a, Bckdhb, Shfl, Cyp2r1, Mtch2, Clcc1, Mrps30, Clstn3, Tor1aip2, Zap70, Grb14, Tmem205, Atf5, Gcat,
Ssr2, Rps16, Hamp, Dhcr7, Hjv, Ttpa, Rps4x, Pid1, Pon2, Prpf19, Pa2g4, Mvk, Mbl2, Etfa, Aox1, Palmd, Ptms, Pctp, Hsd17b8, Tnfrsf1b, Lsm6, Abhd15, Akr1d1, Rrbp1, Elovl2,
Rpl39, Retreg3, Cadm3, Nudt7, Glrx, Cfb, Slc25a22, Stat2, Pla2g12b, Prox1, Pir, Phlda1, Maob, Kynu, Nxpe2, Ormdl2, Rps25, Tspan12, Serbp1, Pou2af2, Cyp8b1, Tapbp, Stat1, Dpys, Decr2,
Pon1, Tmbim1, Cyp2e1, Fam234b, Mgst1, Tmem59, Gstt1, Tm7sf2, Pex13, Erap1, Dnase1l3, Sdc2, Mrps10, Akt2, Cd5l, Fah, Proser2, Rpl19, Adra1b, Hfe, Col14a1, Tpst1, Mocs1, Ppip5k2, Hspb8,
St3gal1, Stimate, Unc93b1, Pemt, Pex19, Psma7, Gdf2, Dpy19l1, Colec11, Larp1b, Glud1, Hmgn5, Rbfa, Pglyrp2, Scp2, Foxp4, Fmo5, ZNF707, Rap2a, Cdc42ep4, Eef1g, Slc17a4, Eef2, C1qa, Tff3,
Lmf1, Zfand3, Ddrgk1, Cbs, Cct8, Pros1, Fetub, Rhou, Rpl3, Hacd3, Bhmt, Rpl6, Shf, Rhog, Ctsh, Eif5a, Ctso, Nelfe, Lbp, Bop1, Nars2, Inca1, Hdac11, Atl2, Mrc1,
Rps27l, Frat1, Aldh7a1, Sntb1, Postn, Cnmd, Gsto1, Zyg11a, Pcyox1, Selenof, Ca5a, Lrrc3, Rpl28, Tmem97, Igf1, Akt1s1, Atp7b, Man2a1, Zfp385a, Eef1b2, Rab5if, Rxrg, Cpn1, Dcn, Txn2,
Rbp4, Ifi35, Lman1, Cyb5a, Irf2, Rmdn3, Pgrmc1, Cdv3, Prkd3, Eefsec, Prdx5, P2rx4, Hrg, Aspscr1, Dsg2, Selenoo, Itih3, Asl, Pja1, Pdia5, Sdr9c7, Gnmt, Etnk2, Rmdn2, Dhrs1,
F9, Hmgcl, Ube2l6, Vkorc1, Hjurp, Psmc1, Nags, Cebpe, Eif4e2, Hsp90b1, Pdk1, Azgp1, Stap2, Npc1, Myo1b, Pigr, Tedc2, Drg1, S1pr1, Bbox1, Slc46a1, Gdap2, Irf5, Chchd10, Psma1,
Psmb7, Rdh11, Ebpl, Krt18, Slc15a5, Slc39a14, Irf7, Gramd1c, Pomp, Usp14, Ece1, Aadac, St3gal5, Sigmar1, Apcs, Rarres2, Gpr155, Hao1, Tlcd2, Rad23b, Lum, Pkdcc, Siae, Hpd, Cps1,
Psmd4, Nop53, St3gal4, Ifih1, Ap3m1, Fbp1, Echs1, Dgat2, Smarcd2, Rpl4, Nectin2, Egfr, Lypla2, Gpr146, Masp2, H2ac19, Txnrd2, Tmem248, Tspan31, Fech, Rcbtb1, Ldlr, Cyp2u1, Fads2, Parp12,
Calhm6, Cimap1b, Lrit1, Tnfrsf1a, Il1rap, Rpl7, Esrp2, Pex11g, Atg101, Qsox1, Prdx1, Retsat, Acsm1, Haus4, Itih4, Cope, Gpld1, Rpl41, Bcl3, Macroh2a1, Lrit2, Hpn, Mlycd, Raf1, Ube2d3,
Il17rc, Nr1h3, Cdh2, Dpp3, Lcat, Gch1, Psmd8, Mmp15, Zfp385b, Tymp, Pcsk9, Slc31a1, Tmem243, Serinc5, Nostrin, Ly6e, Krt8, Qdpr, Acox2, Cdc34, Mocos, Sec24a, Cpsf4, Eprs1, Tor1a,
Ubxn1, Tmed2, Ehd3, Elovl5, Atp8b1, Sec61b, Psmb2, Ahsa1, Rps26, Apoc1, Nlrp12, C1qb, Perp, Hsd17b12, Oit3, Tbkbp1, Dhrs3, Mpzl2, Mrap, Fgl1, Mospd2, Slc16a10, Selenop, Pde6c, Tm6sf2,
Rps15, Lrp1, Hbs1l, Rps8, Mlf2, C6, Fndc4, Lin7a, Serpina6, Wdtc1, Tlcd4, Prg4, Elovl6, Apoc4, Immp2l, Bcap31, Shpk, Gsap, Nucb1, Ca3, Ap2s1, Slc38a3, Fam20c, Gpat4, Neb,
St6galnac6, Angptl3, Rps27a, Mogs, Cept1, Ldah, Fads6, Gaa, Cxcl12, Upb1, Cped1, Pcyt2, Txnl1, Slc46a3, Mvb12a, Fbxo9, Bsg, Slc7a2, Mindy1, Fau, Atg3, Slc38a4, Hgd, Mettl22, Dmgdh,
Clu, Klkb1, Atg7, Ahcy, Mrpl52, Gamt, Imp3, Cpn2, Tpst2, Adss1, Meiob, Casp7, Mrpl15, Sec16b, Hagh, Nnmt, Hnmt, Col18a1, Macrod1, Slc29a1, Fabp1, Shtn1, Hal, Arhgef37, Serpinc1,
Slco2b1, Fabp2, Psmd11, Hsd11b1, Igfals, Rpl18, Adrm1, Hgfac, Pnpla7, Gcdh, Kdelr2, Reln, Mat1a, H13, Colgalt1, SLCO1B3, Tent2, Creb3, Ccdc25, Plbd1, Cpb2, Eif3g, Nsun2, Utp3, Apom,
Csrp3, Dop1b, Creb3l3, Plod1, Masp1, Ssu72, Dars1, Vkorc1l1, Rtf2, Dnase2a, Sdf4, Ppdpf, Nr5a2, Aldh1l1, Magix, Ass1, Csnk2b, Dbi, Dcakd, Rnf144b, Srpra, Amfr, Colec12, Il1r1, Gsdmd,
Psme1, Hcrtr2, Bmp5, Nifk, Slc27a5, Zfand6, Tmem50a, Gne, Zranb1, Slc49a4, S1pr5, Cenpv, Ttr, Steap4, Bche, Rpl27a, CYP2F1, Stk4, Serpina10, Crip2, Slc25a13, ADH1C, Sh3bgrl, Eif3i, Hmgcs2,
Rnf4, Qprt, Cyp17a1, Amdhd1, Rnf130, Gadd45gip1, Hsd17b4, Prelp, H6pd, Psmc2, Mreg, Ttyh2, Slc20a2, Mgmt, Afmid, Dcaf11, Rnd2, Psmb8, Creld1, Orm1, Apoa4, Foxa3, Rps20, Capn8, Slc40a1,
Abcg8, Gckr, Apob, Pex39, Sphk2, Iqgap2, Naca, Selenow, Slc17a2, Sult1b1, Gabbr2, Mctp2, Foxa1, Mars1, Rpn2, Cimip3, Ssbp3, Pla1a, Ociad2, Fads1, Cyp27a1, Tfr2, Gys2, Ptp4a2, Emg1,
Rilp, Pde3b, Mtnr1a, Sema4g, Pah, Mrpl27, Pmvk, Ddt, Proc, Cebpa, Atf6, Leap2, Mrto4, Hgsnat, Slc26a1, Saa4, Shmt1, Gfra1, Proz, Itga5, Ahsg, Atoh8, Eif4ebp1, Pacsin3, Aldh2,
Psmd7, Pex7, Phyh, Rbp1, Baat, Tmem86b, Daglb, Sfr1, Tmem183a, Slc30a10, Mid1ip1, Colec10, Psmb6, Clns1a, Rras, Chn2, Cops6, Serpinf1, Nans, Mrps15, Vtn, Zbtb7b, Rps18, Rab9, Usp4,
Cfi, C8b, Xkr9, Txndc12, Kalrn, Pcdh1, Shld2, Umps, Eva1a, Crot, Scarb2, Kng1, Cbr1, Cth, Sec24d, Bco2, Smap2, Plbd2, Tmem134, Smlr1, Tnfaip8l1, Mcm10, Ambp, Ei24, Mmp14,
Lonp2, Timmdc1, Rpl7a, Ube2l3, Eif4ebp2, Surf4, Nfyb, Sqor, Eif2d, Fdft1, Tmprss6, Bhmt2, Trim14, S100a13, Soat2, Dennd4a, Msmo1, Apoh, Shroom1, Tm4sf4, Acadvl, Cnbp, Kcnn2, Ak2, Mrps18b,
Gata4, Rexo2, Spc24, Ctsz, Gstz1, Timcc, Sephs2, Mif4gd, Bst2, Cldn3, Derl1, Os9, Abcc6, Anxa6, Ackr5, Fkbp2, Mmp19, Ift20, Psma4, Lsr, Rps5, Agxt, Nek6, Cxadr, Pdlim1,
Keap1, Carhsp1, Fpgs, Uqcrq, Lgals3bp, Helz2, Idh1, Pla2g15, Gpt2, Clec4f, Ank, Tubb4a, Chmp2a, Bmp2, Otulin, F12, Etnppl, Tut7, Tram1, Copz1, Alcam, Zdhhc6, Atp11c, Tgfa, Tpbgl,
Psma6, Urod, Dpagt1, Gpt, Gimd1, Ppa1, Psmd2, Suox, Tmem150a, Dus1l, Abca1, Rnd1, Rtp4, Zpr1, Pltp, C1rl, Plin2, Sar1b, Mmd, Ilf2, Prodh2, Smu1, Eef1a1, Stau1, Slc25a15, Zfhx4,
Ccs, Pls3, Cnot8, C2cd2, Krtcap2, Raph1, Desi1, Ftcd, Nmi, Tapbpl, Prpf6, Ube2r2, Prpsap1, Psd3, Mad2l2, Echdc1, Mcc, Tifa, Arap1, Zfp524, Kmo, Slc10a1, Slc6a13, Acp5, Psmb1,
Hebp1, Hacl1, Ahr, Eef1d, Ephx1, Stab2, Cldn1, Otc, Rgn, Nat9, Fam3c, Apoe, Usf2, Cnp, Comt, Coxfa4, IFI27L2, Tkfc, Psmd12, Paox, Srd5a1, Abcb11, Tecr, Rdh5, Cfh,
Trabd, Apex1, Glyctk, Dct, Rps10, Asgr2, Stard10, Pard3, C8a, Edf1, Cdo1, Ecm1, Kpna2, Rpl37a, Lyn, Ebp, Mrps31, Ormdl1, Vipr1, Stard13, Phyhd1, Tmem132e, Nr1i3, Rxra, Lect2,
Slco2a1, Adh4, Grhpr, Hspb6, Fgfr2, Bmp10, Dsc2, Nipsnap1, Stbd1, Col5a3, Psmb10, Gchfr, Whamm, Golga7, Rtraf, Sco2, Dpyd, Etfbkmt, St3gal3, Dad1, Notum, Antxr2, Psmd9, Insig1, Mrpl14,
Ak3, Lrg1, Vwce, Pdcd4, Adk, Gnpnat1, Shmt2, Ctdsp1, Slpi, Optn, Lims2

Set: GSE157594 6 V 4 NICOTINAMIDE MOUSE
Study: GSE157594
